CPC013 MCF7 24H-BRD-K27630390-10.0
Homo sapiens, Enrichr library LINCS L1000 Chem Pert

Set type: genes differentially expressed after treatment with a drug or compound
Resource: https://clue.io/

Up-regulated or higher (16):
- AAGAB (alpha and gamma adaptin binding protein)
- ADH5 (alcohol dehydrogenase 5 (class III), chi polypeptide)
- ANK1 (ankyrin 1)
- ASRGL1 (asparaginase and isoaspartyl peptidase 1)
- CYP2W1 (cytochrome P450 family 2 subfamily W member 1)
- GHR (growth hormone receptor)
- IL17RC (interleukin 17 receptor C)
- LSM14A (LSM14A mRNA processing body assembly factor)
- MTMR7 (myotubularin related protein 7)
- NPM1 (nucleophosmin 1)
- PIGF (phosphatidylinositol glycan anchor biosynthesis class F)
- PTK2B (protein tyrosine kinase 2 beta)
- SNCA (synuclein alpha)
- TRIM13 (tripartite motif containing 13)
- TRPM3 (transient receptor potential cation channel subfamily M member 3)
- USP14 (ubiquitin specific peptidase 14)

Down-regulated or lower (11):
- ACTB (actin beta)
- BCAR3 (BCAR3 adaptor protein, NSP family member)
- C2CD2 (C2 calcium dependent domain containing 2)
- CES3 (carboxylesterase 3)
- DUSP3 (dual specificity phosphatase 3)
- EXOC2 (exocyst complex component 2)
- MOG (myelin oligodendrocyte glycoprotein)
- P2RY13 (purinergic receptor P2Y13)
- RETREG2 (reticulophagy regulator family member 2)
- STAT5B (signal transducer and activator of transcription 5B)
- STUB1 (STIP1 homology and U-box containing protein 1)
